Organism: Homo sapiens
Source: Harmonizome dataset CM4AI KOLF21J CRISPRi Gene Perturbation Atlas
Set type: gene perturbation
Association: gene-gene perturbation associations by differential expression of gene A following perturbation of gene B
Measurement: gene expression by RNA-seq

Increased expression (259):
SCNN1G, GADL1, SERPINA5, ZNF726, LRRK2, CHRND, EGR2, CAPN3, UPK3A, PRDM7, RBP4, CXorf65, SLC9A3, PKHD1L1, SERPIND1, FAM163A, UBE2U, RGL4, ADAMTSL2, ZNF575, MORN5, PRRT4, EVI2A, ACRBP, SLC22A16,
CRYGA, RGS8, SYT5, PKP3, MUC20, RAB36, AGAP2, PCDHA7, SERPINB8, GIMAP4, CPLX4, GPR20, GPR26, ASIC4, MIA, GYS2, NEU4, ARL14EPL, ABCA8, BMP3, GYPB, UNC45B, SLC9C2, C3orf22, GNRH2,
OR52E5, GNG13, TMEM82, F2, CRX, KHDC3L, OR2B11, CRYGB, C1orf146, PTGER3, TSPAN8, ACOT12, MYO16, C1GALT1C1L, FOLR2, CXCL16, FOLR1, OVOL3, ABCC9, CD93, PDE6C, SLC5A1, TFEC, USP26, DNASE2B,
SLCO1B3, SYCP2, PCDHB12, DMP1, CAPN14, PTTG2, OR2A5, SCRT1, FAM153A, SYCP1, FAM180A, MS4A4A, SLC45A2, PPBP, USH1G, RIMBP2, MRPL55, UMOD, NXPE2, MYOT, PROB1, ADO, RNF113B, IGFL3, GPR52,
SLC26A4, SLC26A1, ALOX15, SDR9C7, SERPINA10, HSPB6, IGFL2, GLIPR1L2, WDR64, TMEM270, PAGE4, CGB7, APBB1IP, GPR119, IL1B, COL17A1, TIPE2, OR1C1, DNAAF6, SLC11A1, H2BW2, RGS11, RAD51AP2, EFCAB9, ADGRA1,
AQP8, TENT5D, CDHR4, LCN9, AKNAD1, SST, TMEM272, UTS2R, DAW1, SOSTDC1, AKR7A3, QRFP, IGIP, TEX53, SERPINB7, SLC17A6, OR52N5, SLC6A20, DLX5, FYB2, ITGB3, CRYBA4, TG, SMIM35, ACSBG2,
FCRL2, C20orf204, TSPYL6, EGR3, GSTT2, MYH8, ALX4, AVPR1A, TMEM215, ZPLD1, GBP4, FRMPD2, SLC34A1, CEACAM20, ARGFX, ACER1, APOBEC3B, NMUR2, ABCA4, FAM9B, SMLR1, STAP1, PCDHGA12, DHRSX, BTN1A1,
MSLN, MAPK8IP2, PTCRA, CCDC198, CIDEC, TMEM150B, MPIG6B, GARIN1A, PCDHGB6, CCL27, CFAP97D1, APLNR, IGFBP7, HSPB9, SLURP2, ALPG, DERPC, CLCA1, AMER2, NUTM2A, SHLD2, THAP1, KLHL26, DUSP14, STARD4,
ZNF484, PF4, CNFN, HMMR, ATAD2, RFESD, PTPA, LCLAT1, CLEC16A, ABCB4, DCBLD1, PKNOX1, WDR24, ZNF718, POLE2, OR2AG2, TP53INP1, SYNPO2, CATSPERT, SLC31A2, OTOF, CD36, KCNK2, SLC9A2, AMH,
HLA-G, ANKRD33, EBI3, SLC46A2, GPR162, ZNF710, ATG14, SETDB2, ACMSD, ITPRID2, MAP4K1, ZNF586, SFXN4, CDCA7, ZBED8, SH3YL1, ENOPH1, TTI2, COQ9, CMBL, RPS9, KCNC3, LRFN5, SPG21, TMEM52,
PITPNA, KATNA1, KIF18A, SLC8A2, EXPH5, PLEKHG6, KPNA1, RFX8, SCAP

Decreased expression (113):
- GJD3 (gap junction protein delta 3)
- RUNDC3B (RUN domain containing 3B)
- SLC30A10 (solute carrier family 30 member 10)
- CLEC4A (C-type lectin domain family 4 member A)
- BRME1 (break repair meiotic recombinase recruitment factor 1)
- TSSK3 (testis specific serine kinase 3)
- NUTM2G (NUT family member 2G)
- TMPRSS11D (transmembrane serine protease 11D)
- RAMP1 (receptor activity modifying protein 1)
- OR10A2 (olfactory receptor family 10 subfamily A member 2)
- FOXP2 (forkhead box P2)
- POLL (DNA polymerase lambda)
- GABRD (gamma-aminobutyric acid type A receptor subunit delta)
- SCARF1 (scavenger receptor class F member 1)
- TGM2 (transglutaminase 2)
- TMEM217 (transmembrane protein 217)
- CBFA2T3 (CBFA2/RUNX1 partner transcriptional co-repressor 3)
- TBC1D26 (TBC1 domain family member 26)
- TANGO2 (transport and golgi organization 2 homolog)
- DGCR6 (DiGeorge syndrome critical region gene 6)
- CAMK2A (calcium/calmodulin dependent protein kinase II alpha)
- SPMIP9 (sperm microtubule inner protein 9)
- MEIS2 (Meis homeobox 2)
- RNF39 (ring finger protein 39)
- CTSO (cathepsin O)
- LRRC55 (leucine rich repeat containing 55)
- FAM216B (family with sequence similarity 216 member B)
- AMBP (alpha-1-microglobulin/bikunin precursor)
- CARNS1 (carnosine synthase 1)
- GJA4 (gap junction protein alpha 4)
- FPR1 (formyl peptide receptor 1)
- ZBTB16 (zinc finger and BTB domain containing 16)
- ZNF641 (zinc finger protein 641)
- EFCAB6 (EF-hand calcium binding domain 6)
- NR5A2 (nuclear receptor subfamily 5 group A member 2)
- GPR75-ASB3 (GPR75-ASB3 readthrough)
- SUSD5 (sushi domain containing 5)
- RDX (radixin)
- CUX1 (cut like homeobox 1)
- ZCCHC7 (zinc finger CCHC-type containing 7)
- UXT (ubiquitously expressed prefoldin like chaperone)
- MXD3 (MAX dimerization protein 3)
- HRH3 (histamine receptor H3)
- KRABD3 (KRAB domain containing 3)
- KPNA7 (karyopherin subunit alpha 7)
- BCR (BCR activator of RhoGEF and GTPase)
- RYR3 (ryanodine receptor 3)
- NDUFC1 (NADH:ubiquinone oxidoreductase subunit C1)
- CALCRL (calcitonin receptor like receptor)
- AKAP12 (A-kinase anchoring protein 12)
- SYDE1 (synapse defective Rho GTPase activating protein 1)
- DOC2A (double C2 domain alpha)
- NBPF1 (NBPF member 1)
- MED20 (mediator complex subunit 20)
- MYCBPAP (MYCBP associated protein)
- FGF22 (fibroblast growth factor 22)
- CNTN5 (contactin 5)
- ZFP3 (ZFP3 zinc finger protein)
- TMEM121B (transmembrane protein 121B)
- TTC21A (tetratricopeptide repeat domain 21A)
- ST8SIA1 (ST8 alpha-N-acetyl-neuraminide alpha-2,8-sialyltransferase 1)
- PCDHGB7 (protocadherin gamma subfamily B, 7)
- ASXL2 (ASXL transcriptional regulator 2)
- SLC43A3 (solute carrier family 43 member 3)
- PWP2 (PWP2 small subunit processome component)
- FAM24B (family with sequence similarity 24 member B)
- PREX2 (phosphatidylinositol-3,4,5-trisphosphate dependent Rac exchange factor 2)
- TSN (translin)
- DPEP1 (dipeptidase 1)
- PRSS3 (serine protease 3)
- GSTZ1 (glutathione S-transferase zeta 1)
- NIPBL (NIPBL cohesin loading factor)
- NELL2 (neural EGFL like 2)
- ZNF597 (zinc finger protein 597)
- COL16A1 (collagen type XVI alpha 1 chain)
- INHBE (inhibin subunit beta E)
- SIGLEC10 (sialic acid binding Ig like lectin 10)
- DHX33 (DEAH-box helicase 33)
- CDC50B (cell division cycle 50 P4-ATPase accessory subunit B)
- AJAP1 (adherens junctions associated protein 1)
- DEDD (death effector domain containing)
- PIDD1 (p53-induced death domain protein 1)
- MEA1 (male-enhanced antigen 1)
- SMIM18 (small integral membrane protein 18)
- PCDHGA1 (protocadherin gamma subfamily A, 1)
- TADA3 (transcriptional adaptor 3)
- GNA11 (G protein subunit alpha 11)
- ODAD4 (outer dynein arm docking complex subunit 4)
- DERL2 (derlin 2)
- SERAC1 (serine active site containing 1)
- ANKRD54 (ankyrin repeat domain 54)
- RSRC1 (arginine and serine rich coiled-coil 1)
- BCL6B (BCL6B transcription repressor)
- ADGRF3 (adhesion G protein-coupled receptor F3)
- ASPHD2 (aspartate beta-hydroxylase domain containing 2)
- MYO1D (myosin ID)
- ZIM3 (zinc finger imprinted 3)
- RBM45 (RNA binding motif protein 45)
- ASNS (asparagine synthetase (glutamine-hydrolyzing))
- NDUFB3 (NADH:ubiquinone oxidoreductase subunit B3)
- ENG (endoglin)
- ZNF473 (zinc finger protein 473)
- TAS2R4 (taste 2 receptor member 4)
- ELMOD1 (ELMO domain containing 1)
- GRID1 (glutamate ionotropic receptor delta type subunit 1)
- SEC14L4 (SEC14 like lipid binding 4)
- BEND5 (BEN domain containing 5)
- BACH2 (BACH transcriptional regulator 2)
- FKBP11 (FKBP prolyl isomerase 11)
- NUP133 (nucleoporin 133)
- EXO5 (exonuclease 5)
- ERO1B (endoplasmic reticulum oxidoreductase 1 beta)
- MTMR1 (myotubularin related protein 1)

Gene list: CHST3
carbohydrate (chondroitin 6) sulfotransferase 3. This gene encodes an enzyme which catalyzes the sulfation of chondroitin, a proteoglycan found in the extracellular matrix and most cells which is involved in cell migration and differentiation. Mutations in this gene are associated with spondylepiphyseal dysplasia and humerospinal dysostosis. [provided by RefSeq, Mar 2009] (NCBI Entrez Gene Database, 9469)
